ATRIP
Homo sapiens, Harmonizome dataset LINCS L1000 CMAP CRISPR Knockout Consensus Signatures

ATR interacting protein. This gene encodes an essential component of the DNA damage checkpoint. The encoded protein binds to single-stranded DNA coated with replication protein A. The protein also interacts with the ataxia telangiectasia and Rad3 related protein kinase, resulting in its accumulation at intranuclear foci induced by DNA damage. Multiple transcript variants encoding different isoforms have been found for this gene. [provided by RefSeq, Aug 2012] (NCBI Entrez Gene Database, 84126)

Link: https://ncbi.nlm.nih.gov/gene/84126
Set type: gene perturbation
Association: gene-gene associations by differential expression of gene A following perturbation of gene B
Measurement: gene expression by L1000 assay

Increased expression (250):
NUDT9, G0S2, LCN2, CHAC1, HERPUD1, CDH1, BMP4, CXCL14, TFPI2, ANXA3, OLFM4, MSLN, TFF3, FUS, ADGRG6, TOB1, SELENBP1, P3H2, ABCA8, FRZB, HSPB8, RET, RGS5, PLIN2, ALDH2,
H2AZ2, DLK1, C3, ATF3, JCHAIN, CRISPLD2, CXCL12, IPO13, CCNA2, SFRP1, PTK2, NELL2, PXDN, MKNK2, CNPY3, PYCARD, SMC1A, PDZK1IP1, IL7R, FBLN1, S100P, IMPA2, STK10, MCAM, BMP2,
TARP, OLFML2A, LGALS3BP, HNRNPM, L1CAM, CD36, CACNA2D2, CCN2, TPPP3, SYNGR3, HNRNPA3, KAZN, PDIA3, NR4A1, PRSS3, AMOTL2, RAD23B, FGFR3, PTCH1, ARG1, NEFH, HNRNPD, DES, NIBAN1, WARS1,
MAP7, MYBL2, DSG1, PEX6, SIK1, HNRNPH3, HYI, NAV2, HNRNPA2B1, ACACB, CCP110, FST, SCUBE2, NPTX2, PLBD1, COL14A1, ACAT2, DENND3, DNAJA3, MAP4K4, FILIP1L, TCN1, ADIPOQ, LYZ, TJP2,
PLAAT3, FGFR1, ISYNA1, MFAP4, AZGP1, HSPA5, ANKRD11, SPON2, AFF1, SULT1A1, FSTL1, CLC, LRRFIP1, MYL9, PDGFRL, TUBB6, ADCY9, GARS1, CD8A, AQP3, CASP7, METRN, STUB1, HBB, DYNC1H1,
AHSP, CDK18, GAL, TFF1, LTBP4, LIPG, PADI2, S100A12, TNNC1, ARID4A, TAF15, GALC, NID1, ZFPM2, SYBU, U2AF1, TAGLN, VLDLR, MICAL1, CLIC3, CCL5, CFB, TECR, DYSF, KRT2,
NPY1R, TMT1A, BANK1, AEBP1, UBR7, MYH10, GAS6, MARCKS, SLC7A5, SEMA3F, SEMA3G, LORICRIN, ENO3, TUBA4A, NID2, GALNT6, ELN, COMP, STXBP2, CRISP3, CALCA, SEC31A, ZFP36L1, CKAP4, HBD,
ANXA6, KLK1, MX1, FHOD1, TNFRSF25, PRRG1, ARHGAP29, TSPAN13, CRAT, CRIP1, MAT2A, FBLN5, VCL, KRT1, PRG2, FBLN2, FAM13A, ATP1A2, LSM5, STK38, C7, ZSCAN18, SKIC2, RETREG1, CAMP,
SCNN1A, ARPC1B, TMBIM6, CGA, ATP2A3, BIN1, TCF7, FLNC, TACC2, FBXW12, RAB21, ADIRF, PLCXD1, CLIP2, THBS1, CALML3, CBX5, SEZ6L2, SIDT2, VEGFA, LIG1, NCAPD3, SYNE2, MFAP2, HGD,
EPHA2, PLIN1, ITPRID2, HELLS, ANKS1A, AKR1C1, DDX21, ACSM3, AQP1, ERLIN2, FZD10, LAMA3, TBC1D4, ACADVL, THBS4, ZFAND5, MMP9, ARMCX2, RPS4Y1, TSPAN8, ARHGEF10, WNT11, TACSTD2, NKG7, PSIP1

Decreased expression (248):
MAGEA3, ZDHHC6, TXLNA, SPRED2, S100A2, HNMT, HOPX, CCL18, KRT14, SNX10, H2BC12, MRPS30, SCN3A, VSIG4, SELENOP, CP, EMP1, CSRP3, MS4A4A, FUCA1, TMEM126B, AIM2, SLC16A1, PLCB1, ADO,
LY96, PMP22, ARPP19, CXCL13, H2AC25, ARHGEF3, SSR3, DUSP2, SCRG1, NDP, DRC9, CHIC2, BAG2, COMT, TAGLN2, TIMM22, GLUL, OXSM, HACD3, GPNMB, PLPPR1, DPYD, PFKP, SELENOT, TDO2,
NMD3, KRT17, AKR1C3, FASTKD3, ATG5, SDHAF3, GTF2A2, TFEC, MAGEA12, RPS5, CSTA, SNAP25, SELENOF, WT1, GABRP, ACSL4, RAMP1, CLDND1, NNT, HS3ST1, SLC1A3, ACTA2, ENC1, ZNHIT3, MMP7,
ZNF277, JUNB, HK1, TMEM267, TPM4, CDC42SE1, CHI3L1, CASP2, PDCD10, TFDP2, CLEC2B, CCL20, NFAT5, CD163, ERCC4, ALOX5AP, CHI3L2, ITPR1, LHFPL2, ADORA2B, MRPS12, CGRRF1, PRAME, KCNN4, CPD,
KRT19, COMMD3, C1QA, SLC38A6, KYNU, TLR4, CD164, GOLGA8A, PTPRO, EFNA1, PLAAT1, SSBP2, GUSBP3, RNFT2, TTC33, GBP2, F5, RBM3, PRR16, ITGB3BP, FAM30A, EGR2, EPS8, RNF14, PEX11B,
GPR88, COX7B, ROPN1B, SFN, CD69, MXI1, EVI2A, COMMD10, BIK, CCL13, UQCR10, CTSB, LINC00623, BPIFA1, RSL24D1, RUBCNL, RPRD1A, MSR1, TMEM135, CEL, PDP1, ZNF652, MOCS2, ANKRD10, NXT2,
SGPP1, CYB5R4, ETHE1, PDE4B, ARHGAP12, TMEM168, UBE2D1, CTNNB1, ADAMDEC1, ATP5F1C, BRIX1, PPIC, H1-2, KRT7, TMEM100, PLS1, ADPRM, MYB, FAM3C, RAD51C, MRPL12, SHC1, NDUFA3, IFNG, RPL29,
MRPL13, H2AC8, NOP10, SNRPD2, MARCHF1, UXT, PDSS1, SGCB, FGG, PTRH2, COMMD8, RGCC, CMAHP, CD59, NDUFS4, CD99, SAR1B, BCHE, TSPAN6, EXTL2, RBBP4, CCR1, PRKCA, OSMR, DUSP14,
BCL2A1, MRPL40, AP1S2, DNAJC24, SGMS1, TANK, NDUFB5, PTER, MARCHF7, SETMAR, KMO, CRIPT, CCDC88A, CHN1, TMEM158, TOMM22, COG5, POLR2F, RNF19B, KRT5, MYT1L, E2F6, TNFSF10, PFDN4, HOMER1,
TAB2, SINHCAF, RBX1, SNX13, S100A14, PEX2, CLMN, PFDN5, UBASH3A, BMI1, FERRY3, ZBTB35, SOCS5, IQGAP2, SH3GLB1, CD84, C1QB, DDA1, PLP1, ASXL2, ZNF124, REEP5, RALB
